# diabetic retinopathy DOID-8947 mouse GSE12610 sample 911

Organism: Mus musculus
Source: Enrichr library Disease Perturbations from GEO
Set type: genes differentially expressed in disease samples or models against controls
Resource: http://www.ncbi.nlm.nih.gov/geo/

Up-regulated or higher (322):
1500011B03Rik, 2810037O22Rik, 9230108I15Rik, 9530057J20Rik, 9630010G10Rik, A430108E01RIK, Abca8a, Abhd14b, Ackr1, Aco2, Acot7, Acsl3, Actg1, Actn4, Adcy1, Adprh, Ahi1, Aipl1, Akap12, Akr1a1, Amph, Anp32e, Anxa5, Ap1b1, Ap2m1,
Arhgap44, Arhgef12, Atp11b, Atp5f1a, Atp5f1d, Atp5pf, Atp6ap2, Atp6v0b, Atp6v0d1, Atp6v1g2, B230354O11Rik, Basp1, Bcat1, Bex1, Bhlhe22, Bicdl1, Bnip3, Bud31, C1ql1, Ca2, Cadm1, Calm2, Camk1d, Camkv, Capza2,
Casc3, Ccdc126, Cct5, Cd81, Cdc42bpb, Cdh2, Cdk19, Cdk2ap1, Cep120, Cep350, Cfl1, Chchd10, Chmp4b, Cirbp, Ckb, Clip3, Clk1, Clptm1l, Col6a1, Col9a1, Cox6a1, Cpne1, Ctbp1, Dennd5a, Dkk3,
Dner, Dyrk2, Rho, Ebpl, Efemp1, Egflam, Eif3c, Elmod1, Eno1b, Epas1, Erdr1x, Ero1a, Fam3c, Fam98b, Fhl1, Flcn, Flot1, Fscn2, Fth1, Rufy3, Gabarap, Gad1, Glb1l2, Glo1, Gm10221,
Gm14326, Gm14419, Gm16374, GM19420, GM19558, Gm2710, Gm4076, Gm5526, Gm9983, Gnat2, Gnb2, Gng3, Gnpat, Got1, Gpi1, Gpm6a, Gpr37, Gprasp2, Gstp1, Guca1a, H2az1, H3f5, Hdac5, Hectd4, Hint1,
Hk2, Hmgb1, Hmgn3, Hmox2, Hnrnpa0, Hprt1, Hsdl1, Hspa4l, Htra1, Iars1, Ier3, Igip, Igsf8, Itm2b, Itm2c, Khdrbs3, Kif22, Kpna2, Lamtor3, Laptm4a, Nrl, Ldha, Ldhb, LOC100504949, Lrpprc,
Malat1, Mapre3, Mcf2l, Mgarp, Mif, Minar2, Mir124-2hg, Mir124a-1hg, Mlf2, Morf4l1, Pfn2, Mpnd, Mtch1, Nap1l5, Napa, Ncdn, Nckap1, Ncoa1, Ndfip1, Ndrg1, Ndufa13, Ndufb7, Ndufs2, Ndufv1, Nefl,
Neurod4, Nme1, Nos3, Npl, Nup62, Oat, Oaz1-ps, Osbp, Pacsin1, Pcbp1, Pcbp3, Pcdhga10, Pcnp, Pcp4, Pcsk1n, Pdcl, Pdxp, Pdzph1, Pebp1, Pfdn6, Pgk1, Phc1, Pink1, Pip4k2c, Pisd-ps1,
Pisd-ps3, Pkia, Pla2g7, Plch2, Plcxd2, Plekhb1, Plekhb2, Plk5, Plpp2, Pnma8b, Polr2b, Ppp2r1a, Prb1b, Prdx1, Prkca, Prom1, Prpsap1, Psmb6, Psmc3, Ptma, Qdpr, Qrich1, RAB1, Rap1gap, Rapgef2,
Rapgef5, Rbbp7, Rbbp9, Rbm3, Rbp3, Rcvrn, Pan2, Reep6, Rgs9bp, Rims2, Sag, Rpl13, Rpl13a, Rpl3, Rpl31-ps12, Rpl31-ps17, Rpl36, Rpl6, Rplp0, Rps15a, Rps18, Rps19, Rps27a, Rps6-ps4, Rpsa,
Sat1, Scarb2, Scg2, Selenow, Septin4, Septin5, Slc12a5, Slc15a2, Slc17a7, Slc22a17, Slc24a3, Slc25a3, Slc25a33, Slc25a4, Slc2a1, Slc30a9, Slc6a1, Slc6a6, Slc7a5, Smarcc2, Snap47, Snap91, Sncb, Snhg8, Snrnp200,
Snrpn, Snx25, Sparcl1, Spock2, Sptan1, Sptssa, Srrt, Stmn1, Stxbp1, Suds3, Sv2b, Syn1, Synpr, Syp, Tafa3, Tceal9, Thoc5, Thy1, Tle5, Tmem259, Tmsb4x, Tmx1, Tmx2, Tns3, Tpi1,
Tprg1l, Trnp1, Tspan3, Tuba1b, Tubb2a, Tvp23b, Ubc, Ube2e1, Ube2e3, Uba52, Unc119, Unc13b, Unc80, Vamp2, Vat1l, Vdac1, Vstm2a, Vsx2, Wdr17, Wdr7, Ypel2, Zfp949

Down-regulated or lower (278):
2310007O11Rik, 2510009E07Rik, 2810001A02Rik, 5730409E04Rik, A930003A15Rik, A930013F10Rik, A930035E12RIK, Acadvl, Acta1, Actb, Actr3, AI314760, AI594671, Akr1e1, Alpl, Ankrd33, Anp32b, Arf1, Arl3, Arl6, Arrdc3, Atf4, Atp2a1, Atp6v0c, Atxn1,
AY036118, BC034090, BC046401, BC094435, Bsg, Btg2, Cabp4, Cacna2d3, Calr, Casp7, Ccndbp1, Cdhr1, Cdk2ap2, Cdr2, Chchd2, Chsy1, Clcn3, Cnga1, Cope, Cops9, Cox6c, Cpe, Crb1, Crx, Cry1,
Csgalnact2, Cst3, Cul3, Cwc22, Ahrr, Cyth2, D5Ertd255e, Dctn6, Ddx3x, Ddx5, Dlg4, Dnajb1, Dynll1, Dynlt1a, Eef1g, Eef2, Eif3e, Eif3f, Eif4a2, Eif5a, Elmod2, Elovl2, Elovl4, Emc2, Eno3,
Erh, Fabp12, Faim, Fam107b, Fam171b, Get3, Glmn, Glul, Gm10268, Gm10335, Gm12191, Gm12481, Gm13430, Gm19579, Gm44196, Gm5643, Gm6402, Gm9918, Gnat1, Gnb3, Gngt1, Gpatch8, H1f2, H2ac25, H2bc22,
H3c14, H3c15, H3f3b, H4c2, H4c3, Hax1, Heatr5a, Hif1a, Higd2a, Hk1, Hmgn1, Hmgn2-ps1, Hnrnpa2b1, Hnrnpa3, Hnrnph3, Hook1, Hsd17b12, Hsp90aa1, Hsp90b1, Hspa5, Ints6, Itgb8, Ivns1abp, Jun, Kcnb1,
Kcnj14, Kifap3, Lingo3, LOC100044627, LOC100503146, LOC100503721, LOC100505027, Lrit1, Lrit2, Lrrc58, Luc7l2, Macir, Map1lc3a, Map2, Mat2a, Matr3, Mdh1, Mrpl20, Mt2, Mta2, Mterf2, Mtm1, Myl1, Mylpf, Myrip,
Naca, Nadk2, Ndufa12, Nefh, Neurod1, Nfe2l1, Nptn, Nr2e3, Nudt3, Odc1, P4htm, Parl, Pcmtd2, Pdc, Pde6a, Pde6g, Pde6h, Pdia5, Pdpn, Pex2, Pex5l, Pgam1, Phf5a, Phpt1, Pltp,
Polr2k, Pon1, Ppef2, Ppid, Ppp1r11, Prpf8, Prss22, Psma2, Ptgds, Pvalb, Rabgef1, Rbis, Rbm7, Rbp1, Rdh10, Rdh5, Rgr, Rheb, Rhot2, Rnaset2a, Rnf123, Rom1, Romo1, Rorb, Rp1,
Rpe65, Rpgrip1, Rpl11, Rpl14-ps1, Rpl17, Rpl17-ps10, Rpl18, Rpl19, Rpl21, Rpl22, Rpl22l1, Rpl23, Rpl26, Rpl27a, Rpl34, Rpl39-ps1, Rpl7, Rps10, Rps11, Rps12, Rps16-ps2, Rps2, Rps20, Rps23, Rps25,
Rps5, Rps6-ps2, Rps7, Rps8, Rsph3b, Rtbdn, Rtraf, Sdc4, Sebox, Selenok, Sgk1, Slc24a1, Slc8a3, Smg7, Snrpd2, Snx17, Spc25, Stk25, Stk35, Stx3, Tcp11l2, Tex261, Timm23, Tmem181b-ps, Tmem208,
Tmem230, Tmem237, Tmem98, Tnnc2, Tnnt3, Tob2, Tomm20, Tomm6, Tra2a, Trf, Trim36, Trrap, Ttc17, Ttr, Tulp1, Uqcrh, Usp12, Vbp1, Vtn, Wdr6, Xpo1, Ybx3, Zbtb35, Zcchc7, Zfp593os,
Zfp866, Zfp871, Zfp955a

Study: GSE12610
